Organism: Homo sapiens
Source: Harmonizome dataset Tahoe Therapeutics Tahoe 100M Perturbation Atlas
Set type: drug perturbation
Association: gene-drug perturbation associations by differential expression of gene following drug perturbation
Measurement: gene expression by RNA-seq

Increased expression (55):
PDE4D, VIM, EFNA5, CD55, MEST, DST, TMSB10, RPS6, EGFR, FGFR1, TNS3, SMAD3, COL6A3, MT2A, HNRNPU, PKM, P3H2, FNDC3B, RERE, PLOD2, ENO1, PLEKHA5, NKD1, COL5A2, PM20D1,
MCL1, LDHA, TMSB4X, RAD51B, MYO1E, EXT1, DOCK5, NPAS2, ZNF292, RASSF8, NRCAM, HMGA2, KMT2E, RPS3, NAMPT, RPLP2, RRBP1, ACTN4, GBE1, CDH11, JMJD1C, CDH13, PMEPA1, SLC2A3, RPLP1,
ELL2, RTN4, SND1, ADAMTS6, ZSWIM6

Decreased expression (63):
- HSPA5 (heat shock protein family A (Hsp70) member 5)
- GAPDH (glyceraldehyde-3-phosphate dehydrogenase)
- ZBTB20 (zinc finger and BTB domain containing 20)
- PABPC1 (poly(A) binding protein cytoplasmic 1)
- NAV2 (neuron navigator 2)
- PTMA (prothymosin alpha)
- ANXA2 (annexin A2)
- UBC (ubiquitin C)
- VMP1 (vacuole membrane protein 1)
- SNX9 (sorting nexin 9)
- CEMIP (cell migration inducing hyaluronidase 1)
- ZNF608 (zinc finger protein 608)
- KMT2C (lysine methyltransferase 2C)
- SGIP1 (SH3GL interacting endocytic adaptor 1)
- CXCL8 (C-X-C motif chemokine ligand 8)
- CADM2 (cell adhesion molecule 2)
- HSP90B1 (heat shock protein 90 beta family member 1)
- RLF (RLF zinc finger)
- STAG2 (STAG2 cohesin complex component)
- CCNI (cyclin I)
- PTK2 (protein tyrosine kinase 2)
- LMO7 (LIM domain 7)
- CARD16 (caspase recruitment domain family member 16)
- RBM25 (RNA binding motif protein 25)
- ITGA6 (integrin subunit alpha 6)
- PARD3 (par-3 family cell polarity regulator)
- ROBO2 (roundabout guidance receptor 2)
- NUP58 (nucleoporin 58)
- HSP90AA1 (heat shock protein 90 alpha family class A member 1)
- RPS8 (ribosomal protein S8)
- FN1 (fibronectin 1)
- PDE10A (phosphodiesterase 10A)
- RPS27A (ribosomal protein S27a)
- DCBLD2 (discoidin, CUB and LCCL domain containing 2)
- UBR5 (ubiquitin protein ligase E3 component n-recognin 5)
- AGAP1 (ArfGAP with GTPase domain, ankyrin repeat and PH domain 1)
- RPS16 (ribosomal protein S16)
- LIMCH1 (LIM and calponin homology domains 1)
- WAC (WW domain containing adaptor with coiled-coil)
- TCF7L2 (transcription factor 7 like 2)
- P4HB (prolyl 4-hydroxylase subunit beta)
- LMAN1 (lectin, mannose binding 1)
- PEG10 (paternally expressed 10)
- ASPH (aspartate beta-hydroxylase)
- BIRC6 (baculoviral IAP repeat containing 6)
- NDRG1 (N-myc downstream regulated 1)
- PGK1 (phosphoglycerate kinase 1)
- CDC42BPA (CDC42 binding protein kinase alpha)
- RPL23 (ribosomal protein L23)
- PDIA4 (protein disulfide isomerase family A member 4)
- IGFBP3 (insulin like growth factor binding protein 3)
- TRIO (trio Rho guanine nucleotide exchange factor)
- MYCBP2 (MYC binding protein 2)
- IMMP2L (inner mitochondrial membrane peptidase subunit 2)
- HSP90AB1 (heat shock protein 90 alpha family class B member 1)
- TTC3 (tetratricopeptide repeat domain 3)
- EEF2 (eukaryotic translation elongation factor 2)
- MACF1 (microtubule actin crosslinking factor 1)
- PPFIBP1 (PPFIB scaffold protein 1)
- MAML2 (mastermind like transcriptional coactivator 2)
- RABGEF1 (RAB guanine nucleotide exchange factor 1)
- ASAP1 (ArfGAP with SH3 domain, ankyrin repeat and PH domain 1)
- PRKCA (protein kinase C alpha)

Gene list: Riluzole hydrochloride_NCI-H596
Riluzole hydrochloride perturbation in NCI-H596 cell line (Tahoe Therapeutics)
